# loxapine-1516

Organism: Homo sapiens
Source: Harmonizome dataset CMAP Signatures of Differentially Expressed Genes for Small Molecules
Set type: small molecule perturbation
Association: gene-small molecule associations by differential expression of gene following small molecule perturbation
Measurement: gene expression by microarray

Increased expression (97):
GPATCH3, TXNL4A, PALM, KRT17, EFNB3, POLL, ASIC1, CNKSR1, HR, PTGS1, CELF2, KRT83, TRAK1, CFLAR, LAT2, HNRNPM, CD34, SLC16A5, RNF125, TGFB1I1, NLRP3, CDKAL1, SRSF7, MARCO, DRICH1,
ADD2, SAFB, TANC2, SIGLEC15, ZNF614, PRODH, STAT2, LRP12, USP34, KCNJ15, LOXL3, TIMELESS, ARFGEF2, DOCK5, CIDEB, MAPK10, LRRFIP1, SRD5A3, FOXG1, MAPK7, EFEMP2, ADARB1, TFAP4, SEZ6L, PURG,
SHB, JADE2, SFRP4, ICAM1, POLR1F, LRRC37A3, IFIT1, FCER1G, CLEC11A, ARG1, ATXN2L, H1-3, RELB, H2AC15, HOMER3, ZNF696, AGTR1, DDIT4, EPS8L1, ITSN1, DLX4, FGF9, CA5BP1, CDC25A, CYP7B1,
CDK18, CACNA2D2, PLK3, IRS2, SYNJ2, RUFY3, ELL, ZNF551, VPS53, TTLL5, ZNF37BP, CD22, CYRIB, DUSP2, ABCB9, UTRN, FLOT1, APOM, TDRKH, HFE, B3GNT4, ZFHX4

Decreased expression (98):
TBC1D17, LZTS3, SH2B3, ROM1, TAF13, SLC26A6, RFNG, SUGP1, WDR25, HOOK1, PODXL2, MANBA, ADM, NPL, MYL5, TMEM121, BTBD2, FGD1, CCP110, QSER1, TSPYL2, NPIPB15, PPFIA3, ZNF623, TRAIP,
LIN7B, SIX1, TRAPPC14, KLHL25, CDK8, MAST3, ATG2A, DNMT3A, GIT1, ACTR8, KAT2B, RNF31, GPX2, STBD1, GRB7, ZNF35, RPAP2, IGFBP6, FBXO31, ZNF668, SECISBP2, C1orf105, TFF2, EPPK1, NCS1,
DLST, FAM131A, CIDEC, THBS3, CAMTA2, MCOLN1, MC1R, B4GALNT1, PLEKHB1, MRPL52, TRMT13, PLEKHO2, F2R, CTSF, PLCB3, S100A4, PROCR, KCTD20, NDE1, LTBR, MAP3K20, GMPR, FOXRED2, ACSL4, GLS2,
CASKIN2, LYRM9, BAHD1, CRELD1, F3, CCDC88C, AP3M2, THRAP3, FBRS, SDC3, SP1, DOC2A, XAB2, TBX19, DRC8, KDM7A, CDK3, ANXA2P3, ADGRE5, CRYL1, OSMR, NPFFR1, MYO1D
